BRD-K45399554_CAM-9-027 BRD-K45399554_VCAP_24.0_h_10.0_um
Homo sapiens, Harmonizome dataset LINCS L1000 CMAP Signatures of Differentially Expressed Genes for Small Molecules

Set type: small molecule perturbation
Association: gene-small molecule associations by differential expression of gene following small molecule perturbation
Measurement: gene expression by L1000 assay

Increased expression (19):
- ACLY (ATP citrate lyase)
- CDK6 (cyclin dependent kinase 6)
- CSRP1 (cysteine and glycine rich protein 1)
- DHCR7 (7-dehydrocholesterol reductase)
- EBP (EBP cholestenol delta-isomerase)
- ELOVL5 (ELOVL fatty acid elongase 5)
- ELOVL6 (ELOVL fatty acid elongase 6)
- FDFT1 (farnesyl-diphosphate farnesyltransferase 1)
- GABRP (gamma-aminobutyric acid type A receptor subunit pi)
- GALNT1 (polypeptide N-acetylgalactosaminyltransferase 1)
- GNG11 (G protein subunit gamma 11)
- INSIG1 (insulin induced gene 1)
- MSMB (microseminoprotein beta)
- PDGFD (platelet derived growth factor D)
- PIK3R1 (phosphoinositide-3-kinase regulatory subunit 1)
- SCD (stearoyl-CoA desaturase)
- SELENOP (selenoprotein P)
- TOX3 (TOX high mobility group box family member 3)
- TUBB2A (tubulin beta 2A class IIa)

Decreased expression (9):
S100A10, GSTM3, ATP6V1D, 1060P11.3, CRIP2, KCNJ16, CKS2, RAD51C, EXOSC4
